Organism: Homo sapiens
Source: Harmonizome dataset CMAP Signatures of Differentially Expressed Genes for Small Molecules
Set type: small molecule perturbation
Association: gene-small molecule associations by differential expression of gene following small molecule perturbation
Measurement: gene expression by microarray

Increased expression (99):
- ACSBG1 (acyl-CoA synthetase bubblegum family member 1)
- ADM (adrenomedullin)
- AHNAK2 (AHNAK nucleoprotein 2)
- ALDOC (aldolase, fructose-bisphosphate C)
- ALOX5AP (arachidonate 5-lipoxygenase activating protein)
- ANG (angiogenin)
- ANGPTL4 (angiopoietin like 4)
- ARHGDIB (Rho GDP dissociation inhibitor beta)
- ARMCX2 (armadillo repeat containing X-linked 2)
- ASAP3 (ArfGAP with SH3 domain, ankyrin repeat and PH domain 3)
- BEX1 (brain expressed X-linked 1)
- BMP7 (bone morphogenetic protein 7)
- CA5B (carbonic anhydrase 5B)
- CDKN2D (cyclin dependent kinase inhibitor 2D)
- CLGN (calmegin)
- CORO1A (coronin 1A)
- CRISPLD2 (cysteine rich secretory protein LCCL domain containing 2)
- CXADR (CXADR cell adhesion molecule)
- CYLD (CYLD lysine 63 deubiquitinase)
- CYP46A1 (cytochrome P450 family 46 subfamily A member 1)
- DHRS2 (dehydrogenase/reductase 2)
- DLX2 (distal-less homeobox 2)
- DNAI7 (dynein axonemal intermediate chain 7)
- DNAJC12 (DnaJ heat shock protein family (Hsp40) member C12)
- DNAJC6 (DnaJ heat shock protein family (Hsp40) member C6)
- DRC9 (dynein regulatory complex subunit 9)
- EFNB3 (ephrin B3)
- ELOVL4 (ELOVL fatty acid elongase 4)
- EPOR (erythropoietin receptor)
- FKBP1B (FKBP prolyl isomerase 1B)
- FSCN1 (fascin actin-bundling protein 1)
- FYN (FYN proto-oncogene, Src family tyrosine kinase)
- GEM (GTP binding protein overexpressed in skeletal muscle)
- GLRX (glutaredoxin)
- GPX1 (glutathione peroxidase 1)
- GRK5 (G protein-coupled receptor kinase 5)
- HEY1 (hes related family bHLH transcription factor with YRPW motif 1)
- IFIT1 (interferon induced protein with tetratricopeptide repeats 1)
- KIAA0513 (KIAA0513)
- KIF21B (kinesin family member 21B)
- LAT2 (linker for activation of T cells family member 2)
- LDHB (lactate dehydrogenase B)
- LIMA1 (LIM domain and actin binding 1)
- LYST (lysosomal trafficking regulator)
- LYZ (lysozyme)
- MAN1C1 (mannosidase alpha class 1C member 1)
- MAPRE2 (microtubule associated protein RP/EB family member 2)
- MAST3 (microtubule associated serine/threonine kinase 3)
- MMD (monocyte to macrophage differentiation associated)
- MPO (myeloperoxidase)
- MS4A3 (membrane spanning 4-domains A3)
- MSN (moesin)
- NEDD9 (neural precursor cell expressed, developmentally down-regulated 9)
- NME5 (NME/NM23 family member 5)
- NSUN6 (NOP2/Sun RNA methyltransferase 6)
- NXN (nucleoredoxin)
- OASL (2'-5'-oligoadenylate synthetase like)
- PADI3 (peptidyl arginine deiminase 3)
- PBXIP1 (PBX homeobox interacting protein 1)
- PIK3CD (phosphatidylinositol-4,5-bisphosphate 3-kinase catalytic subunit delta)
- PLLP (plasmolipin)
- PRPH (peripherin)
- RAC2 (Rac family small GTPase 2)
- RAI2 (retinoic acid induced 2)
- RGL1 (ral guanine nucleotide dissociation stimulator like 1)
- RGS2 (regulator of G protein signaling 2)
- RND1 (Rho family GTPase 1)
- RPS6KA5 (ribosomal protein S6 kinase A5)
- RUNDC3B (RUN domain containing 3B)
- S100A8 (S100 calcium binding protein A8)
- SELENOP (selenoprotein P)
- SERPINB9 (serpin family B member 9)
- SERPINE2 (serpin family E member 2)
- SERPINI1 (serpin family I member 1)
- SH3GL3 (SH3 domain containing GRB2 like 3, endophilin A3)
- SHFL (shiftless antiviral inhibitor of ribosomal frameshifting)
- SIRT4 (sirtuin 4)
- SLC17A7 (solute carrier family 17 member 7)
- SLC30A3 (solute carrier family 30 member 3)
- SNAI2 (snail family transcriptional repressor 2)
- SORBS1 (sorbin and SH3 domain containing 1)
- SRGN (serglycin)
- ST3GAL5 (ST3 beta-galactoside alpha-2,3-sialyltransferase 5)
- STON1 (stonin 1)
- STXBP1 (syntaxin binding protein 1)
- SYT11 (synaptotagmin 11)
- TBXA2R (thromboxane A2 receptor)
- TENT5C (terminal nucleotidyltransferase 5C)
- TRAFD1 (TRAF-type zinc finger domain containing 1)
- TSPAN5 (tetraspanin 5)
- TUBA4A (tubulin alpha 4a)
- TUFT1 (tuftelin 1)
- TXNIP (thioredoxin interacting protein)
- ULBP2 (UL16 binding protein 2)
- WDR19 (WD repeat domain 19)
- ZBTB18 (zinc finger and BTB domain containing 18)
- ZDHHC11 (zDHHC palmitoyltransferase 11)
- ZNF10 (zinc finger protein 10)
- ZNF204P (zinc finger protein 204, pseudogene)

Decreased expression (100):
- ACKR3 (atypical chemokine receptor 3)
- ADCY6 (adenylate cyclase 6)
- ADNP (activity dependent neuroprotector homeobox)
- AMIGO2 (adhesion molecule with Ig like domain 2)
- AP5S1 (adaptor related protein complex 5 subunit sigma 1)
- ASPSCR1 (ASPSCR1 tether for SLC2A4, UBX domain containing)
- BCAR3 (BCAR3 adaptor protein, NSP family member)
- BRINP3 (BMP/retinoic acid inducible neural specific 3)
- C11orf68 (chromosome 11 open reading frame 68)
- C1orf159 (chromosome 1 open reading frame 159)
- C9orf40 (chromosome 9 open reading frame 40)
- CALHM2 (calcium homeostasis modulator family member 2)
- CASD1 (CAS1 domain sialic acid O acetyltransferase 1)
- CBFA2T3 (CBFA2/RUNX1 partner transcriptional co-repressor 3)
- CBR3 (carbonyl reductase 3)
- CCND1 (cyclin D1)
- CENPO (centromere protein O)
- CNGB3 (cyclic nucleotide gated channel subunit beta 3)
- COIL (coilin)
- CTCF (CCCTC-binding factor)
- CYP26A1 (cytochrome P450 family 26 subfamily A member 1)
- DKK1 (dickkopf Wnt signaling pathway inhibitor 1)
- DNAJC22 (DnaJ heat shock protein family (Hsp40) member C22)
- EFNA1 (ephrin A1)
- EGR3 (early growth response 3)
- ERBIN (erbb2 interacting protein)
- ESRP2 (epithelial splicing regulatory protein 2)
- EVPL (envoplakin)
- FAAP24 (FA core complex associated protein 24)
- FAM30A (family with sequence similarity 30 member A)
- FJX1 (four-jointed box kinase 1)
- FOXA1 (forkhead box A1)
- GABPB1 (GA binding protein transcription factor subunit beta 1)
- GALNT14 (polypeptide N-acetylgalactosaminyltransferase 14)
- GATA3 (GATA binding protein 3)
- GMEB1 (glucocorticoid modulatory element binding protein 1)
- GPR87 (G protein-coupled receptor 87)
- GTF2A1 (general transcription factor IIA subunit 1)
- GTF2I (general transcription factor IIi)
- HIRIP3 (HIRA interacting protein 3)
- IFNGR2 (interferon gamma receptor 2)
- IL4R (interleukin 4 receptor)
- INHBB (inhibin subunit beta B)
- IRS1 (insulin receptor substrate 1)
- IRX5 (iroquois homeobox 5)
- KCNN4 (potassium calcium-activated channel subfamily N member 4)
- KEAP1 (kelch like ECH associated protein 1)
- KLF3 (KLF transcription factor 3)
- LMNB1 (lamin B1)
- LRRC41 (leucine rich repeat containing 41)
- LUC7L2 (LUC7 like 2, pre-mRNA splicing factor)
- LY6G5C (lymphocyte antigen 6 family member G5C)
- MACROH2A2 (macroH2A.2 histone)
- MCM9 (minichromosome maintenance 9 homologous recombination repair factor)
- MEPCE (methylphosphate capping enzyme)
- MRM1 (mitochondrial rRNA methyltransferase 1)
- MSL1 (MSL complex subunit 1)
- MYC (MYC proto-oncogene, bHLH transcription factor)
- MYD88 (MYD88 innate immune signal transduction adaptor)
- NPY1R (neuropeptide Y receptor Y1)
- NPY5R (neuropeptide Y receptor Y5)
- NRIP1 (nuclear receptor interacting protein 1)
- NSMAF (neutral sphingomyelinase activation associated factor)
- NUAK1 (NUAK family kinase 1)
- P2RY6 (pyrimidinergic receptor P2Y6)
- PCDHB3 (protocadherin beta 3)
- PDGFA (platelet derived growth factor subunit A)
- POGK (pogo transposable element derived with KRAB domain)
- PRR15L (proline rich 15 like)
- RASGRP1 (RAS guanyl releasing protein 1)
- RBM23 (RNA binding motif protein 23)
- SEMA4A (semaphorin 4A)
- SETD1B (SET domain containing 1B, histone lysine methyltransferase)
- SFMBT1 (Scm like with four mbt domains 1)
- SLC35F2 (solute carrier family 35 member F2)
- SNHG3 (small nucleolar RNA host gene 3)
- SREK1 (splicing regulatory glutamic acid and lysine rich protein 1)
- SRSF4 (serine and arginine rich splicing factor 4)
- STC2 (stanniocalcin 2)
- TLCD3A (TLC domain containing 3A)
- TMEM268 (transmembrane protein 268)
- TOE1 (target of EGR1, exonuclease)
- TRIB3 (tribbles pseudokinase 3)
- TRIM16 (tripartite motif containing 16)
- TRIM8 (tripartite motif containing 8)
- TRMT2A (tRNA methyltransferase 2A)
- TRPS1 (transcriptional repressor GATA binding 1)
- TSKU (tsukushi, small leucine rich proteoglycan)
- UBTF (upstream binding transcription factor)
- UBXN8 (UBX domain protein 8)
- XBP1 (X-box binding protein 1)
- ZBTB38 (zinc finger and BTB domain containing 38)
- ZC3H4 (zinc finger CCCH-type containing 4)
- ZHX2 (zinc fingers and homeoboxes 2)
- ZIC1 (Zic family zinc finger 1)
- ZNF586 (zinc finger protein 586)
- ZNF652 (zinc finger protein 652)
- ZNF668 (zinc finger protein 668)
- ZNF692 (zinc finger protein 692)
- ZNHIT2 (zinc finger HIT-type containing 2)

Set: trichostatin A-3227
